Gene list: Megestrol_HepG2/C3A
Species: Homo sapiens
Database: Harmonizome dataset Tahoe Therapeutics Tahoe 100M Perturbation Atlas
Description: Megestrol perturbation in HepG2/C3A cell line (Tahoe Therapeutics)
Set type: drug perturbation
Association: gene-drug perturbation associations by differential expression of gene following drug perturbation
Measurement: gene expression by RNA-seq

Increased expression (100):
APOB, FN1, PLCB1, SPTBN1, ERRFI1, DSPP, ELL2, FNDC3B, RALGAPA2, AFDN, TF, MAP4K4, ITGA2, MDM2, PEG3, IGFBP1, EIF3A, EEF1A1, SVIL, SORL1, EEF2, SMAD3, PLOD2, MYH9, LCOR,
ARHGAP9, HIVEP2, NRIP1, SOD2, RPL3, ROBO1, LRMDA, GPAM, EIF4B, RBM39, TNS1, ABTB3, NEDD4L, RERE, NKD1, B4GALT5, MRTFA, OSMR, EPAS1, ABCA1, ACSL4, SERPINE1, MAN1A1, UBR4, CFB,
MACF1, WWC2, DOCK5, NFAT5, TLK1, VEGFA, KIF5B, HNRNPU, SNTB1, ASAP2, MED13L, BCL2L1, NCKAP1, DNAH17, FAT1, ANO6, FOXO1, SKI, PUM2, TRIO, CEMIP2, ITPR2, JAK1, YAP1, NFE2L1,
ZNF292, TNS3, NPM1, TNFAIP3, IL4R, EML4, HSPA8, ABCA5, IQSEC1, IGF2BP2, FTH1, HOOK2, CCL20, PHF3, TMEM181, MTUS1, ANKRD11, TBL1XR1, C3, AGFG1, ARHGEF12, PACSIN2, USP9X, NEDD9, PSME4

Decreased expression (100):
- IGF2 (insulin like growth factor 2)
- APOA2 (apolipoprotein A2)
- TPT1 (tumor protein, translationally-controlled 1)
- TMSB10 (thymosin beta 10)
- HMGA1 (high mobility group AT-hook 1)
- ENO1 (enolase 1)
- MT2A (metallothionein 2A)
- GAPDH (glyceraldehyde-3-phosphate dehydrogenase)
- MARCKS (myristoylated alanine rich protein kinase C substrate)
- SERPINA3 (serpin family A member 3)
- AHSG (alpha 2-HS glycoprotein)
- FTL (ferritin light chain)
- PLIN2 (perilipin 2)
- ZBTB20 (zinc finger and BTB domain containing 20)
- TIMP1 (TIMP metallopeptidase inhibitor 1)
- RPL11 (ribosomal protein L11)
- TPM4 (tropomyosin 4)
- RPS24 (ribosomal protein S24)
- PERP (p53 apoptosis effector related to PMP22)
- ANKRD1 (ankyrin repeat domain 1)
- RPL35A (ribosomal protein L35a)
- VCL (vinculin)
- ASPH (aspartate beta-hydroxylase)
- GNAS (GNAS complex locus)
- ISG15 (ISG15 ubiquitin like modifier)
- FRMD5 (FERM domain containing 5)
- IFITM1 (interferon induced transmembrane protein 1)
- IFI6 (interferon alpha inducible protein 6)
- GPC3 (glypican 3)
- CAMK2N1 (calcium/calmodulin dependent protein kinase II inhibitor 1)
- SOX5 (SRY-box transcription factor 5)
- TM4SF1 (transmembrane 4 L six family member 1)
- GMDS (GDP-mannose 4,6-dehydratase)
- CPE (carboxypeptidase E)
- GPC6 (glypican 6)
- RPL9 (ribosomal protein L9)
- STAT1 (signal transducer and activator of transcription 1)
- RPS8 (ribosomal protein S8)
- P4HA1 (prolyl 4-hydroxylase subunit alpha 1)
- LDHA (lactate dehydrogenase A)
- B2M (beta-2-microglobulin)
- RPL37A (ribosomal protein L37a)
- IFITM3 (interferon induced transmembrane protein 3)
- APOA1 (apolipoprotein A1)
- ERO1A (endoplasmic reticulum oxidoreductase 1 alpha)
- AMBP (alpha-1-microglobulin/bikunin precursor)
- MX2 (MX dynamin like GTPase 2)
- RPS29 (ribosomal protein S29)
- DST (dystonin)
- RPS23 (ribosomal protein S23)
- RPS27A (ribosomal protein S27a)
- S100A6 (S100 calcium binding protein A6)
- RPS19 (ribosomal protein S19)
- DCBLD2 (discoidin, CUB and LCCL domain containing 2)
- PTCHD4 (patched domain containing 4)
- RPLP1 (ribosomal protein lateral stalk subunit P1)
- APOE (apolipoprotein E)
- HLA-A (major histocompatibility complex, class I, A)
- AKAP12 (A-kinase anchoring protein 12)
- YWHAB (tyrosine 3-monooxygenase/tryptophan 5-monooxygenase activation protein beta)
- RPS21 (ribosomal protein S21)
- RPL31 (ribosomal protein L31)
- RPL34 (ribosomal protein L34)
- MYL12A (myosin light chain 12A)
- RPL28 (ribosomal protein L28)
- NDRG1 (N-myc downstream regulated 1)
- H3-3B (H3.3 histone B)
- ITGAV (integrin subunit alpha V)
- PITPNC1 (phosphatidylinositol transfer protein cytoplasmic 1)
- KRT19 (keratin 19)
- NPR2 (natriuretic peptide receptor 2)
- EGR1 (early growth response 1)
- IFI27 (interferon alpha inducible protein 27)
- NPAS2 (neuronal PAS domain protein 2)
- RNF213 (ring finger protein 213)
- FAM107B (family with sequence similarity 107 member B)
- PKM (pyruvate kinase M1/2)
- GLRX (glutaredoxin)
- PFN1 (profilin 1)
- LYZ (lysozyme)
- RPS14 (ribosomal protein S14)
- POTEF (POTE ankyrin domain family member F)
- RIGI (RNA sensor RIG-I)
- RPS13 (ribosomal protein S13)
- RPS16 (ribosomal protein S16)
- RPL12 (ribosomal protein L12)
- IFITM2 (interferon induced transmembrane protein 2)
- GBE1 (1,4-alpha-glucan branching enzyme 1)
- S100A10 (S100 calcium binding protein A10)
- UBC (ubiquitin C)
- SCN9A (sodium voltage-gated channel alpha subunit 9)
- SCD (stearoyl-CoA desaturase)
- RPL27 (ribosomal protein L27)
- TPI1 (triosephosphate isomerase 1)
- RPS25 (ribosomal protein S25)
- LOC112694756 (uncharaterized LOC112694756)
- MAML2 (mastermind like transcriptional coactivator 2)
- PLA2G2A (phospholipase A2 group IIA)
- RBCK1 (RANBP2-type and C3HC4-type zinc finger containing 1)
- S100P (S100 calcium binding protein P)
